Gene set: Sericetin
Species: Homo sapiens
Database: Enrichr library LINCS L1000 Chem Pert Consensus Sigs
Set type: genes differentially expressed after treatment with a drug or compound
Resource: https://maayanlab.cloud/sigcom-lincs/#/Download

Up-regulated or higher (245):
PFKP, SOWAHC, AOC1, WDR45B, CRYAB, MYBL1, GPX3, CLEC3B, RHOBTB3, HELLS, AK4, RAB11A, RGS4, IFI27, HERC6, PLPP1, SERPINI1, DCK, FASTKD5, GBP1, SPINK1, TNIP1, SMPDL3A, PPA1, PCNA,
ATP6V1D, MICU2, PLS3, RNF167, ERGIC2, GSTM3, SPARCL1, TRIM14, RAB29, NUP85, ACKR3, CFLAR, PGAM1, ST3GAL5, CXCL14, PLVAP, LGALS3BP, CA9, CA12, SH3YL1, GLIPR1, CALML5, TWF1, RHCG, IFI44,
RAB25, ACSL1, ENO2, GNG12, AQP3, ANGPTL4, CTNND2, OAS2, OLFML2A, MRPS16, LSP1, CDC45, FRZB, CALML3, GRAMD2B, SERPINB2, RIOK3, STX7, CITED2, FAM162A, PWP1, MT1H, RNF128, CTSV, TIPARP,
SLC6A8, NFATC3, CCL5, MT1G, TMBIM6, EGLN3, LRRN3, PRIM1, THBS4, CADM1, OAS1, PHLDA1, CIT, HPGD, FABP4, RASSF2, AQP1, CRABP2, RNF125, MX1, BMP2, MX2, PNMA1, COXFA4L2, NTAN1,
HSPB8, IGFBP5, PTGER4, DDX60, P4HB, MAOA, NPY1R, IVL, MATN2, RBP1, SLC2A1, LY6D, LCP1, GUK1, HILPDA, LYPD3, PLAAT3, MT1F, GATM, CEP55, GPM6A, DKK1, NTRK2, HERC5, C1S,
HOXC6, CRIP2, DIO2, ACTA2, FMO1, NDRG1, IFIH1, GJA1, TENT5A, TM9SF3, CBR3, PTGER3, CLTA, SLC31A2, S100A7, SNX5, HBB, MT3, PODXL, STK10, IFIT1, CXCL12, PLOD2, EFHD1, RASIP1,
OASL, GPER1, MGP, CCNE2, MXRA7, IFI6, KANK1, RFNG, PDLIM2, IGF1, ADAMTS5, IGFBP4, GGH, ISG15, USP18, CDC42EP4, OAS3, PLIN2, RPS4Y1, DNA2, SPRR1B, IFIT3, LHFPL6, HOPX, YTHDF1,
MGST3, PTH2R, MXRA8, VCAM1, JPT1, THY1, EIF4A3, ANK2, RNF11, PEBP1, NDRG2, HBEGF, WWC1, KCNJ16, TCN1, S100B, EIF1AY, FLT3, RFC5, LPL, E2F8, SLC4A4, ARPP19, CA2, KLK12,
CLIC3, SFRP4, NCALD, KRT10, BIRC3, POSTN, JAM2, ITGB1BP1, OXTR, TTC39A, CCN1, TUFT1, FAM107A, NMB, TIMM9, IL32, CANT1, TAGLN, CLTB, RSAD2, ARL6IP1, FGF1, CSRP2, KRT1, ANXA6,
LMO4, ATAD2, SCPEP1, TNFSF10, NRN1, MCAM, ECM1, UBA2, FABP7, ATG3, IRF7, DNAJC12, TMEM45A, NHERF1, ASPA, IFI44L, TMT1A, DRC9, DCPH1, ADM

Down-regulated or lower (248):
ABCC1, ABCC3, ACACA, ACD, ADGRG2, ADORA2B, AGAP1, AGR2, AHR, AHSG, AKR1B1, AKR1C1, AKR1C2, AKR1C3, ALDH1A1, ALDH1A2, ALDH3A2, ANPEP, APOA1, APOA2, APOB, APOC1, APOC3, APOH, ARID4B,
ASS1, ATP2B1, ATP9A, AUTS2, AZGP1, BHLHE40, BMP6, C5AR1, CACNA2D2, CAMP, CARD10, CBS, CD1E, CD40, CD52, CDK14, CDK6, CEBPB, CEMIP, CES1, CFB, CHAC1, CHI3L1, CLGN, CLNS1A,
CNOT4, COCH, COL4A5, COLEC12, CPA3, CPB2, CPD, CTH, CTSZ, CUX1, CXCL1, CYP4F11, DCAF10, DDIT3, DDIT4, DLK1, DMBT1, DOCK4, DPYD, EDEM1, EHMT2, ENC1, EPAS1, EPN2, ETS2,
F7, FADS1, FADS2, FAM117A, FAM193A, FCHO1, FGG, FOXA2, FOXF1, FOXF2, FXYD5, G6PD, GMDS, GNAS, GNE, GNG11, GPATCH8, GULP1, HAMP, HAT1, HDAC4, HERC2, HERPUD1, HIVEP1, HMG20B,
HMGA1, HMGCS1, HP, HSPA8, HYOU1, ICE1, ID1, IDH1, IDI1, IFNGR2, IGFBP1, IGLL1, IL1R1, IL7R, INSIG1, IRS2, ISYNA1, ITGB3, KCNN4, KMT2A, KPNB1, KRT15, KRT18, LAMA4, LAMB3,
LAMP3, LCN2, LDLR, LEF1, LRP12, LRRC8B, LSS, LTF, MAGEA12, MAGEA3, MAGEA6, MAGED1, MDK, ME1, MLPH, MPO, MSMO1, MTRR, MUC5B, MYC, MYH10, NAA16, NBEA, NCOR1, NFE2,
NFKBIA, NKX3-1, NME4, NQO2, NR2F1, NRGN, OAZ1, ODC1, OLFM4, ORM1, OSBPL10, PAK1, PCK2, PCOLCE, PDGFC, PDIA4, PELI2, PERP, PGD, PIR, PLEKHM1, PON1, POU2AF1, PPIB, PPP3CA,
PRKCA, PSAT1, PYCR1, R3HDM4, RBP4, RGS2, RNMT, ROBO1, SERPINA1, SERPINA3, SERPINA5, SERPIND1, SFTPD, SHB, SKP2, SLC34A2, SLC39A8, SLC7A11, SLC9D1, SLCO3A1, SLIT2, SLPI, SMAD6, SNRNP40, SORBS2,
SOS2, SPR, SRC, SRGN, SRPRA, SRRM1, SSX1, ST6GAL1, ST6GALNAC5, STEAP3, STUB1, SVIL, TAL1, TBL1X, TGFBR2, TGIF1, TGM2, THAP12, TLE4, TLR4, TM6SF1, TMEM131L, TMEM267, TOX3, TPSB2,
TRIB3, TSC22D1, TSC22D3, TSPAN8, TUBB6, TULP4, TXNIP, USP7, USP9X, VPS13B, WDR59, WDR7, WFDC2, WNT5A, WRN, XBP1, YBX3, ZCCHC14, ZFP36L2, ZNF202, ZNF331, ZNF423, ZNF586
